AE-64-KN26_0.01uM
Homo sapiens, Harmonizome dataset NIBR DRUG-seq U2OS MoA Box Gene Expression Profiles

Dose=0.01uM (Novartis)

Set type: drug perturbation
Association: gene-drug perturbation associations by differential expression of gene following drug perturbation
Measurement: gene expression by RNA-seq

Increased expression (32):
MYL2, GNG5, RPL37A, MORF4L2, PPDPF, SNRPD2, RPP21, KRT18, OTOP2, HSPB1, TPM2, RPS15, CD81, CYBC1, PLEC, EIF5AL1, RPL15, ELOVL1, MMP14, CAVIN1, COX5B, BSG, MRPS21, HMGA1, AXL,
WDR46, CDC20, PEX16, SEC61A1, JUN, NTHL1, TUFM

Decreased expression (92):
- MRPS33 (mitochondrial ribosomal protein S33)
- ZNF574 (zinc finger protein 574)
- FANCI (FA complementation group I)
- CUTA (cutA divalent cation tolerance homolog)
- IGF1R (insulin like growth factor 1 receptor)
- DPH7 (diphthamide biosynthesis 7)
- JRK (Jrk helix-turn-helix protein)
- TOMM7 (translocase of outer mitochondrial membrane 7)
- CSDE1 (cold shock domain containing E1)
- PSMB1 (proteasome 20S subunit beta 1)
- SYF2 (SYF2 pre-mRNA splicing factor)
- PITPNB (phosphatidylinositol transfer protein beta)
- TMX2 (thioredoxin related transmembrane protein 2)
- RPS20 (ribosomal protein S20)
- SRD5A1 (steroid 5 alpha-reductase 1)
- RPL6 (ribosomal protein L6)
- RPS21 (ribosomal protein S21)
- PCMT1 (protein-L-isoaspartate (D-aspartate) O-methyltransferase)
- NUAK1 (NUAK family kinase 1)
- NDUFB2 (NADH:ubiquinone oxidoreductase subunit B2)
- RND3 (Rho family GTPase 3)
- SLC25A5 (solute carrier family 25 member 5)
- PSRC1 (proline and serine rich coiled-coil 1)
- TAF9 (TATA-box binding protein associated factor 9)
- RPL12 (ribosomal protein L12)
- CCT6A (chaperonin containing TCP1 subunit 6A)
- ZMYND8 (zinc finger MYND-type containing 8)
- EIF3L (eukaryotic translation initiation factor 3 subunit L)
- ATP6V1B2 (ATPase H+ transporting V1 subunit B2)
- NBEAL1 (neurobeachin like 1)
- ELAVL1 (ELAV like RNA binding protein 1)
- NPM1 (nucleophosmin 1)
- CDK5RAP2 (CDK5 regulatory subunit associated protein 2)
- NAP1L1 (nucleosome assembly protein 1 like 1)
- RPS23 (ribosomal protein S23)
- PXDN (peroxidasin)
- SMAD3 (SMAD family member 3)
- RPS27A (ribosomal protein S27a)
- PON2 (paraoxonase 2)
- ZNF410 (zinc finger protein 410)
- PIGBOS1 (PIGB opposite strand 1)
- RPS17 (ribosomal protein S17)
- PGM1 (phosphoglucomutase 1)
- GMDS (GDP-mannose 4,6-dehydratase)
- SPIDR (scaffold protein involved in DNA repair)
- RPS12 (ribosomal protein S12)
- NDUFB1 (NADH:ubiquinone oxidoreductase subunit B1)
- SMU1 (SMU1 DNA replication regulator and spliceosomal factor)
- PBK (PDZ binding kinase)
- MTCH1 (mitochondrial carrier 1)
- JPT1 (Jupiter microtubule associated homolog 1)
- NEUROD1 (neuronal differentiation 1)
- LAPTM4A (lysosomal protein transmembrane 4 alpha)
- INPPL1 (inositol polyphosphate phosphatase like 1)
- FHL2 (four and a half LIM domains 2)
- RPL9 (ribosomal protein L9)
- WDR12 (WD repeat domain 12)
- CHCHD2 (coiled-coil-helix-coiled-coil-helix domain containing 2)
- HRNR (hornerin)
- YWHAH (tyrosine 3-monooxygenase/tryptophan 5-monooxygenase activation protein eta)
- RPS3A (ribosomal protein S3A)
- LPCAT1 (lysophosphatidylcholine acyltransferase 1)
- RBM15B (RNA binding motif protein 15B)
- HEMK1 (HemK methyltransferase 1, mitochondrial release factors N(5)-glutamine)
- PCID2 (PCI domain containing 2)
- NEIL2 (nei like DNA glycosylase 2)
- ARL3 (ARF like GTPase 3)
- MTERF4 (mitochondrial transcription termination factor 4)
- COA5 (cytochrome c oxidase assembly factor 5)
- FTH1 (ferritin heavy chain 1)
- DUSP14 (dual specificity phosphatase 14)
- SNX6 (sorting nexin 6)
- RPL11 (ribosomal protein L11)
- ERH (ERH mRNA splicing and mitosis factor)
- TGFB2 (transforming growth factor beta 2)
- COL4A1 (collagen type IV alpha 1 chain)
- LMBR1L (limb development membrane protein 1 like)
- PSEN1 (presenilin 1)
- KIAA0319L (KIAA0319 like)
- RPL7A (ribosomal protein L7a)
- TAOK1 (TAO kinase 1)
- MELK (maternal embryonic leucine zipper kinase)
- KTN1 (kinectin 1)
- GTF3A (general transcription factor IIIA)
- DCUN1D2 (defective in cullin neddylation 1 domain containing 2)
- ZER1 (zyg-11 related cell cycle regulator)
- PRAME (PRAME nuclear receptor transcriptional regulator)
- PKNOX1 (PBX/knotted 1 homeobox 1)
- MSMO1 (methylsterol monooxygenase 1)
- COPG1 (coat protein complex I subunit gamma 1)
- BLOC1S5 (biogenesis of lysosomal organelles complex 1 subunit 5)
- COMMD6 (COMM domain containing 6)
